Organism: Homo sapiens
Source: Enrichr library L1000 Kinase and GPCR Perturbations
Set type: genes differentially expressed after knockdown, knockout, mutation or overexpression of the named gene
Resource: https://clue.io/

Up-regulated or higher (300):
MMP27, RPL17, JAK3, H2BC13, OPRD1, MTNR1B, CDKL5, RPS19, OR10C1, LOC257152, HR44, HS3ST1, RPLP0, TFIP11, RPS18, KRT35, PRKN, ADRA1D, C3orf36, PDE4C, RSF1, FOXL1, PIK3C3, P2RX2, CDH20,
CADM4, CRACDL, ACTG1, GABARAPL3, MC3R, RPL39L, THOC1, SYT12, MED9, SOCS3, BCAN, MOS, KISS1, SLC18A3, GHRHR, CA6, SEMA7A, HBB, HSD17B3, KRT19P2, RALGAPB, PRX, RPL13A, DUSP21, H4C7,
KLHL35, ATXN3, PHLPP1, CDON, NTN3, MTOR, RPSA, CHRNA6, NPHP4, CAMK4, TMSB10, PDCD2, ASIP, GCM1, RBBP4, ZPR1P1, ST3GAL5, RPLP1, GAL3ST4, TNNI3K, LYZL6, SCN10A, PDE6A, PGLYRP1, INSR,
PADI3, RPL41, NT5M, CNR1, CACNA1G, XCR1, SARDH, RPS4X, SNX17, IGHMBP2, GPATCH2L, SSTR4, PRPS1L1, DGKG, RAX, POMT2, PURG, PCDHA10, ZBTB14, HOXB8, MAP7D3, HCRTR1, GJA3, CNOT4, DCAF4,
SAA3P, TNKS, PDS5A, STAMBPL1, GUCY2F, RPL27, H2AC15, PRDM11, PRKACG, NDUFAF5, ZFP64, LCOR, CEP192, URI1, DCHS2, GPR25, RPL32, EXTL1, RPS12, ZBTB40, ADGRD2, GH2, GOLGA6A, DGCR5, RPL28,
AGRP, MTF2, HSF2, APAF1, SRSF11, GPATCH1, CCKAR, RPS10, SLITRK5, GIPR, GRK1, CYP11A1, FBXL18, ATXN8OS, KIF25-AS1, DHX34, GHR, AGGF1, HOXA2, KIAA0087, NPAS3, OR1G1, CARD8, GRK4, RAI1,
C14ORF56, GFOD1, SLC49A3, CATR1, SSX2IP, HCFC1, RREB1, EXOC6B, ADAMTS9, FOXO4, RBM12B-AS1, RSPH6A, HOXA3, RFC1, FAM182B, TSKS, PAX3, KCNQ3, EWSR1, PHF8, ZFP2, ZNF205-AS1, LOC100129648, NECAB2, WNT2B,
RNF19A, MPIG6B, FOSL2, RASL11B, FBXW10B, VIPR2, OR3A3, LOC100130741, GIT2, HLA-C, POU3F3, VWA7, COPB2, PRKCQ, BIN3-IT1, NPAT, OR1D2, VPS50, DKFZP434A062, MYH13, LOC729164, TPT1, HEYL, CDKN2A-AS1, HES2,
PKDREJ, RPS27, DAZL, HDAC5, S1PR2, AANAT, GPR31, FAM153A, ACTL7A, GDF15, CRYBA4, RNF2, BBS9, RPL23A, NEUROG3, EEF1A1, NOP14-AS1, KPLCE, SSX7, OR2F2, CYP19A1, ARFGEF2, SLC6A5, SLC2A4, MRPL41,
AAGAB, RPS13, RPL18, OSBPL7, PIK3R4, GDF11, ARIH1, ZNF287, BRF1, RPL7A, FARP2, ASTN1, PDZD7, RPL12, SIK2, ABL2, CYRIB, NOD1, DRD4, NXPH4, GBX1, CSPG5, INSL6, SCRT1, PDIA2,
RPIA, ZNF212, CFHR2, BLZF1, PTPN21, RING1, KNL1, LOC100131298, SHPK, FOXD3, ACAP2, ACOX3, RPL30, PKN2, ETV2, ST3GAL2, HIC1, CHP2, OSGIN2, RGS7, PJA1, RPS15A, EPM2A, DRICH1, OTOF,
PTCH2, PAPPA2, LINC02249, INHA, RPL19, ANGPT4, BANF1, DBP, RPS23, STAG3L4, CPLANE2, TMEM143, P2RY4, RAB26, SSX5, ESR1, NEU3, FBP2, EED, LOC100131532, KHDC4, FOXO3, SSTR1, SNTA1, OPN1SW

Down-regulated or lower (300):
GABPB1-IT1 PPIAL4A EMC9 ZNF749 NMRK2 C1orf159 RARG MSH3 RPL10 NMT1 CYP4A11 KRT84 TCN2 URB1 TFDP3 LCAT DYRK1A MTERF4 RXRB SCIN PNLIPRP1 SSTR5 ZNF614 CCDC144A SLC9A8
PSME1 CAPN10 AGER CNOT3 MADD TBX1 CFAP70 KIR2DS2 RBP3 TRAM2 PRDM9 MXD3 CRYBG2 CDC123 MAP2K2 BMP15 SLC25A40 CNGB3 ZNF132 CENPO TAF11 OR2S2 OGG1 NR2F6 NPY6RP
CUL9 STK25 HNF1A SYK MIA2 ERCC8 ANXA13 TREX1 ARHGEF12 PDE6H DUOX1 ILRUN ASPA DST ABCC9 OR2H1 ACTR1B TBC1D22B SLC15A1 PSMD11 POLD1 USF2 FAM86C1P LRRC8E GNAT3
SH2D3A FOXE3 BAZ1A FGD6 CRMP1 BAIAP2L2 HSPB1 PFN1 LRAT F2RL3 ATOSB PLK4 LRRC37BP1 DMAC2L IL17RC IMPG2 TAF6L CYP2C19 ADAM20 RAD51D DGKE HTR1D SLC38A7 RBM34 FRS3
RBMY2FP PTGS2 BICDL1 MCM3AP RNF5 TRIM31 TAS2R7 KRT38 USH2A TAFAZZIN UBL4A CASKIN2 PFDN6 DNM1 VN1R1 KRT8 POLRMT GABRA3 USP49 C22orf46P DNAJC17 LRRC61 OTUD7B UCP1 KRTAP1-3
NRXN2 KIAA1654 CDKL2 PBOV1 CAMKMT KDM8 GPR75 DDX28 CCDC30 CXCL2 YJU2B LPCAT3 GNAT1 ME1 RPS6KA6 KLHL1 MAP4K5 CFTR GTF3C2 MCF2 KCNJ13 SMYD5 SLC16A8 KRTAP9-9 DDR1-DT
LOC51145 ZIC4 EPHA1 C2CD5 NCLN DHX30 RPL21 LPAL2 GPD2 HS3ST3B1 AVPR1A CDK2 SGCD CHMP2B HIPK3 LMO7 LSM5 MGC4859 RPS3A PVR IFNA21 PSMD7 TRIM10 PTPN6 CCL25
TJP3 GUCY2C KCND3 BRMS1 SP1 IHH HTR5A H2BC11 CEP55 KHK EEF1B2 GART SLC4A5 HOXC13 PPP1R12B SLC68A1 KIF24 TUBA8 CDX1 TRPC7 ZNF471 SLC66A1 LUZP2 ABT1 XYLB
TBC1D2 SRCAP ZNF253 EYA3 TADA3 KCNV2 MUTYH PPARD RAB3D TTC22 MYO15B KALRN ADAMTS12 SKIL LRRC36 CNKSR1 PSMB2 IGF1 PLCB2 CD68 CACTIN SCRN3 AGMAT SAMD14 TOP3B
H2AC17 SPATA31F2P CHMP4A FN1 ZNF135 DCAF10 TEDC2 CARF SLC35B1 CAPN1 DMC1 ZKSCAN7 MBL1P TTC39A ZNF208 MKRN7P GNAT2 STRN DNAH2 FGF7 TLE2 RAB11FIP3 IGHV5-78 TNK1 LLGL2
ZBTB7C RNF185 PRR34 PTTG3P GPR35 BABAM1 HOXB3 RBMX PPP1R14D HYAL2 HIF1AN FAABTP CHD9 EIF2B4 FCGR1A ACKR2 RASL12 CA5BP1 KRT83 GALK2 C5AR2 COX10 PSMB5 TSR3 H2AP
VPS52 MILR1 APEX1 KANSL3 PRIM2 IPO9 GLP1R PSMB6 CACNA2D1 NF2 MED16 PGP ZNF512B WNT2 GABRG3 H2AC16 RBBP9 ATP2A2 LOC100287483 PRAMEF11 ITPR3 ARHGAP35 FBXO41 SEL1L NIPSNAP1

Gene set: CDK8 knockdown 96h HEPG2
